Organism: Homo sapiens
Source: Enrichr library HDSigDB Human 2021
Set type: gene signatures collected for Huntington's disease research
Resource: https://www.hdinhd.org/

Genes (280):
ZCCHC18, MS4A6A, LRRC71, HROB, HAVCR2, FCER1G, LRRC36, CD68, MS4A6E, BMP4, NUF2, FZD2, GFAP, DNAH10, MXRA7, COCH, BMP6, LYZ, NGEF, SCN3B, PADI2, CCL3L1, NAIP, CCDC3, SLC17A8,
CCN5, ARID5A, STAB1, COLQ, CTSS, NBL1, CXCL16, LRRC32, MAFB, CD44, GCNT4, C4B_2, SLC9A2, CSF2RA, RASSF9, MRC1, ADAMTS9, MLXIPL, CD86, CCL18, BASP1, MEGF6, MROH7, LPL, CD37,
LAPTM5, H2AC19, RTL5, GPC3, MYO1F, ECEL1, CCL3, ITGB2, ZFHX3, CCL15, GPR34, CCDC121, KCNS3, OLFM4, PDE1B, P2RY6, COL6A2, MORN3, JUN, TNFRSF11B, LAG3, STMND1, PIK3C2G, CEBPA, SLC7A11,
FYB1, NCKAP1L, C1QB, HLA-DQA1, DCN, MEX3A, MYOC, CCDC80, HS3ST2, CASP3, TMEM179, ICOSLG, CNKSR1, SDK1, H2AC18, OLFML3, ITGAX, SERPIND1, DOCK8, SLC15A3, UNC93B1, ADGRV1, PDLIM1, C4A, COL1A1,
ADCYAP1, AGT, ADGRG1, HS3ST3B1, IRF8, SCN7A, LIX1, NTNG2, CLEC7A, TOX2, SLC22A6, IER5L, DNAH3, CMBL, SLC14A2, CD63, TREM2, KIAA2012, LGALS9B, KCNMB1, MPEG1, ADRA2A, MSLNL, SAXO4, CLU,
LY86, RAC2, LCP1, IFITM2, IFITM3, CX3CR1, CTSH, PTPN6, CNMD, GPR183, LDB2, DAB2, APLNR, VAV1, CELSR1, FCRL2, CREB5, ZFP92, RARRES2, C3, DCHS1, IGF1, POSTN, TAFA2, CSF1R,
DCDC2, GBP1, CCL23, DOCK2, FGD2, BICC1, CFAP161, OASL2P, TNFRSF1A, ANXA2P2, MAP3K20, PHLDB2, MGAT5B, ARHGAP36, ARPC1B, TCEAL7, LAMC2, GBP2, MICOS10-NBL1, CCL3L3, RGS11, CD14, IFITM1, CAPN3, PTPRC,
WNT4, CD52, C1QC, APOE, RASAL3, CEMIP, FMOD, SLC11A1, IGSF10, PNMA2, SPI1, FGFBP1, AQP4, CSF3R, GBP3, CD300C, COLEC10, BMF, MAMDC2, VSTM4, ADAMTS20, LUM, EFEMP1, BMPER, CPXM2,
ASPG, DNAH5, CFAP251, LGALS9, MMP12, PHYHD1, LY9, DNAH2, BCL2A1, COL16A1, HS3ST3A1, APOC1, DEFB136, SMIM1, PROKR2, HLA-DQA2, PI15, C4B, CD109, FSTL1, ZCCHC12, AIF1, PAMR1, CALHM2, HEXB,
ID3, AEBP1, SREBF1, GALR1, FAM163B, PLP2, C3AR1, IGFBP4, CPNE6, CD74, ARHGAP45, SLC5A5, TGFBR2, TMIE, FCGR2A, CSF2RB, CASTOR1, HS3ST4, ADGB, FCGR2B, TLR2, CD84, TLR7, C1QA, CST3,
FLNC, FCGR2C, MILR1, FZD9, IFIT3, HPGDS, TIMP1, TMEM176A, TYROBP, LGALS9C, RCSD1, TENM2, CCR9, NNAT, COL1A2, COL26A1, BLNK, CH25H, CFAP57, HRK, CST7, ANXA2, GDPD2, PLD4, ADGRE1,
STX1A, ST8SIA2, SLC4A1, GNG4, COL3A1

Gene list: Up-regulated Genes In Cerebellum Of ATXN1[82Q] Vs WT Mice GSE108255
Study: GSE108255
